Set: Cercosporin
Species: Homo sapiens
Database: Enrichr library LINCS L1000 Chem Pert Consensus Sigs
Set type: genes differentially expressed after treatment with a drug or compound
Resource: https://maayanlab.cloud/sigcom-lincs/#/Download

Up-regulated or higher (241):
DEPP1, ATF4, PLIN2, CHST11, UBR4, HERPUD1, KRT14, CD55, NFIL3, KLHL24, SPAG9, ARPP19, FOXD1, GLRX2, THBS4, TRIB1, KLF2, PENK, GTF2IRD1, NPC1, CREB5, RIPK2, R3HDM4, FBN2, MCL1,
EGR1, SMAD3, SELE, NR4A1, TCEAL9, DDIT3, MYC, DNAJB2, COL14A1, SERPINE1, ITGB4, ALDH1A3, EFNB2, RSRC2, MTHFD2, IL7R, TSC22D1, CXCL2, SPINT2, GEM, SDC4, CTH, S100A2, PMAIP1, TNFAIP6,
EIF1, LDLR, TIPARP, CXCL14, DDIT4, MGLL, BCL3, FEM1C, TAC1, STK17A, NUPR1, SOX9, TNFRSF12A, MMP19, MAFF, ARHGEF2, HMGA1, GAB2, CDKN1A, NFKBIA, KRT17, ATF3, HIVEP1, UPP1, DOK5,
SFN, ADAMTS1, KRT6A, ABHD4, TRIB3, IL11, ME1, TNFAIP3, IL6, NTRK2, CRISPLD2, GADD45A, FBXO11, FOSL2, KLF10, ZFP36, FGF2, ZC3H12A, INHBA, PELI1, EMP1, CRY1, TGFA, ADM, GDF15,
DYRK3, ITCH, AZGP1, IER5, BMP2, SAT1, HMOX1, FOSL1, INPP1, EGFR, TUBB2A, SLC7A11, IFRD1, FOXO3, RABGGTB, FOSB, PER1, GOT1, TNIP1, ANXA1, CYP1B1, INSIG1, DUSP8, G0S2, MAST4,
PDGFA, GABPB1, COL6A2, KLF5, RBP4, DNAJC6, HSPA6, LMO4, CRYAB, MT1M, PHLDA2, PLAUR, LAMC2, BHLHE40, HMGCS1, SQSTM1, FOS, DLX2, CCN1, ARMCX3, CXCL3, DLC1, IGFBP6, PHLDA1, RGS2,
JUN, IER3, JMJD6, CXCL8, KRT5, F3, NDRG1, SMOX, BRD4, TICAM1, TSC22D3, CHAC1, DUSP5, SPRY2, IRF1, MAFG, NAMPT, PLAU, SERPINB5, SLC7A1, LARP6, GPRC5A, TRIM29, ODC1, RIOK3,
COL9A3, SERPINB2, BRD2, DSP, MMP1, STC2, MAPKAPK5, MMP3, EGR3, NKX3-1, PLA2G2A, POLR1D, JUNB, PDLIM4, SLC3A2, CEBPG, DNAJB9, KLF4, TMBIM1, XBP1, PTGS2, IL1A, IER2, TFF3, BTG3,
LIF, PXDC1, KLK10, CXCL1, LMNA, BTG1, KLF6, RELB, ITGA10, GADD45B, LAMB3, KCMF1, GAREM1, TUFT1, NUP58, AHNAK2, DSG3, ASNS, CHIC2, PDLIM5, TAGLN2, AREG, RRAGC, DUSP6, IL33R,
HBEGF, PPP1R15A, CCL20, PDZK1IP1, PTX3, AOC1, ETS2, YBX3, ADIRF, ISG20, THBD, OSER1, CCNL1, ACBD3, FHL2, VEGFA

Down-regulated or lower (245):
PRTN3, PIK3C2B, PON2, TOP2B, PHTF2, CANX, HOXA10, BST2, ACSL5, RCN2, RRM2, MARCKS, ANP32A, CANT1, CCNF, KIF20A, NYNRIN, IFT81, NEK7, MCM6, ABCD3, BRD3OS, TOP2A, GYS1, DLGAP5,
IFI44L, OAS1, CALD1, APMAP, PSRC1, IRS1, ARHGDIB, MYH10, KIF4A, CD14, SUV39H1, CDCA3, GALNT2, CADPS2, ZNF665, STARD7, BMI1, CCNA2, PPIP5K2, DHRS1, HLTF, POLE2, TOR1AIP1, ASPM, CBX5,
IFI44, HPGD, ST6GAL1, NR2F1, NDRG3, MSH2, RAB8A, ARL6IP1, NREP, CP, SLC35E2B, OLFM1, HACD3, CDC20, CPB1, MAGEA6, ARPC5, HNRNPA2B1, SUB1, OAS3, RANBP6, ATMIN, PCMTD2, DNAAF2, ELANE,
RBBP4, POLG2, HMGB3, GASK1B, IDH1, TCF4, FEN1, DCAF6, TRIM14, ARL6IP5, RPA1, LBR, GDE1, CEACAM1, SMARCA1, SALL2, TSEN2, PARP1, EXTL2, PPP1R3C, GAS1, ADCY9, MNDA, GLCE, ATRN,
DHFR, ZMYM4, C3, ACOX2, DCPH1, SNX10, NR2F6, ZC3HAV1, NAA40, PPP2R5A, PBX1, SKP2, MAP2K6, ERLIN2, DIPK1A, CETN2, MGAT2, E2F8, TMEM14A, MAT2A, TMEM123, ALDH5A1, RNASET2, RHOBTB3, HMGN3,
TSPAN12, PCNA, TIA1, ASF1A, RECK, NT5DC2, LIPA, ANOS1, PIP4K2B, MAGEA3, TFDP1, RBM47, TMX1, SEPHS1, GLT8D1, SH3BGRL, B4GAT1, CENPF, CDCA4, ACTR2, PEG10, CDH11, GINS1, CBR4, RAD51C,
CPOX, WT1, RBM3, LY75, FBXW2, MCM3, ANP32E, EFHD1, TCTA, NHERF1, LPCAT1, LEF1, SHQ1, COL1A2, MEIS1, TOR1B, RXRA, CHGB, NLK, SORL1, FASTKD1, POP5, QPRT, S100A8, ANKFY1,
RARRES2, HMMR, DMXL2, LONP2, TBC1D2B, RBP1, UNG, TASOR, RBM8A, SOX11, UBE2G2, BCHE, SPCS1, MOB1A, SLC26A2, UGT2B17, PRDX3, SPTSSA, SEZ6L2, PAX5, SRSF1, TMEM230, CBX1, FBXO21, ZMYM3,
PODXL, ALOX5AP, MRTFB, FCGBP, RNASE2, DAG1, OPN3, COL3A1, RFX5, PLK1, MYD88, EFNB3, EML4, SNRNP25, SAXO6, FZD2, LMNB1, POSTN, DHRS2, NETO2, XPO1, AURKA, RASSF2, RARRES1, CA12,
HNMT, IFIT1, COG7, TYMS, ADAM10, TBC1D4, CD200, KIF18B, LY6E, RMI1, NUSAP1, KIF11, USP7, HHEX, TSPAN13, TRIB2, UBE3C, MARCKSL1, LMO2, NDC80
